Silenced gene: BECN1
Species: Homo sapiens
Database: CM4AI KOLF21J CRISPRi Gene Perturbation Atlas, Harmonizome

Up-regulated genes (255):
ABHD15, ADAM7, ADTRP, AFM, AKR7A3, ALX1, ANKRD33, ANO10, ANO3, AP3M1, APIP, APOF, APOL6, AQP7, ASGR2, ASIC4, BMP5, BSPH1, BTBD16, C10orf67, C13orf46, C17orf75, C1GALT1C1, C9orf152, CABP4,
CAPG, CAPN6, CCNG1, CCR6, CD200R1, CD55, CDC20B, CEACAM20, CENPA, CENPF, CFAP276, CFAP97D1, CIROP, CLEC4D, CLEC6A, CLU, CNPY4, COA8, COL4A5, COMMD7, CORIN, CPA4, CREB3L3, CREB5, CRH,
CSNK2A1, CSTL1, CTAGE4, CTRL, CXCL14, CXCR2, CYP1B1, CYP2C8, CYP3A4, DCUN1D1, DEFB136, DNAH12, DNAH14, DYRK4, ENTPD2, EPHA5, ERMN, EXOSC3, EXT1, F5, FAM117A, FAM229A, FAM240A, FAM9C, FATE1,
FBXO40, FBXO47, FGF16, FGF6, FLRT3, FNDC8, G2E3, GIPR, GMPR, GNA15, GOLGA8J, GOLPH3, GRK6, GSTT2B, H1-0, H2BK1, HES2, HLX, HOXB1, HRH4, HSD17B14, ICAM1, IGIP, IL10RA, IL17B,
INKA1, IRX3, ITGAL, KCNC2, KIAA2012, KISS1R, KLF12, KMT2D, LAMP3, LCT, LDHD, LDLR, LENEP, LGALS2, LHFPL7, LINC02798, LOC124904411, LOXHD1, LRRC36, LRRIQ3, MAGEA12, MAL2, MAP3K1, MAP3K7CL, MAPK9,
MEGF10, METTL21C, MMP10, MMP24, MPIG6B, MS4A4A, MUC22, MYBPC3, MYF5, MYH13, MYLK2, NANOS2, NKIRAS2, NPAS4, NPTN, NQO2, NR5A1, NTN5, NUPR1, NYX, OR10A2, OR2B6, OR5H6, OTX1, P2RX7,
PABPC1L2A, PBOV1, PCDHA5, PCP2, PDE6C, PDK4, PHF24, PHYHIPL, PKDREJ, PLAAT3, PLPBP, PLVAP, PNMA5, PNPLA1, POU4F1, PPP1R14D, PRR14, PRR20G, PRSS36, PSAPL1, PTGER3, PTPN20, PXT1, RAB7B, RASSF6,
RBM44, RDH11, REELD1, RESP18, RNF10, RNF103, RNF227, ROBO1, RPE65, RSPH10B2, SAA2, SAP30BP, SC5D, SCIN, SDHAF1, SDSL, SEC63, SERINC1, SERPINB5, SGK2, SIGLEC16, SLC15A5, SLC22A8, SLC25A1, SLC2A9,
SLC36A4, SLC6A13, SLC6A2, SLC71A2, SLC7A4, SLFN12, SMIM38, SPAAR, SPATA31H1, SPDYE11, SPEGNB, SPINK13, SPMAP1, SPNS2, SPX, SRL, SYN3, SYNGR4, SYT5, TAB2, TACC1, TAF9B, TAGLN2, TCEAL9, TF,
TFF3, TG, TIMP2, TLX3, TMEM132D, TMEM132E, TMEM151A, TMEM61, TMPRSS11F, TNS4, TPBGL, TSACC, TTC22, TTC36, TUBB8, USP32, VAV1, VWC2L, WBP2NL, WDPCP, WDR17, WNT7A, ZCCHC12, ZNF208, ZNF230,
ZNF471, ZNF585A, ZNF648, ZNF703, ZNF843
